Organism: Homo sapiens
Source: BioGRID ORCS
Library: H1 CRISPRi (Horlbeck, 2016) (CRISPRi, inhibition, dCas9-BFP-KRAB)
Format: Pool, positive and negative selection
Genes scored: 2555
Analysis: MAGeCK-iNC
Hit criterion: Score.1 (MaGeCK Score) < 0.0 AND Score.2 (p-Value) < 0.05 OR Score.1 (MaGeCK Score) > 0.0 AND Score.2 (p-Value) < 0.05
Study: Tian (2021)

Hits (251):
ACE2, CCT3, CTDP1, SLC7A11, DDX39B, RABGGTB, EGFR, CD33, BRD2, HAGH, PPP2R2B, SLC7A4, UQCRC1, IDH3A, CHRND, SLC6A3, CSAD, ANXA2, AADAT, CLPS, DNTT, TAF1, LIPA, DPEP1, AURKC,
P3H3, PPM1G, GSTM4, NDUFV3, GRIK4, PTPN12, TRAPPC3, AKAP5, PTGIR, SLC7A9, RFK, FARSB, GCH1, PTP4A3, DCLK3, AK2, CAST, CCL8, CIB2, CDK17, IL4I1, SUOX, PIM2, AADACL2, LY96,
SCPEP1, ACAT2, FNTA, OPRL1, CSNK2A2, FOLR2, NGF, ABAT, MST1R, C4B, C4A, HACD1, ADCK5, STK17A, MMP3, DCLK2, GABRG3, PTGER1, KCNMB3, TNNC2, CROT, SBK2, TBCK, PRKG1, HRH3,
NOXO1, SORD, PLK4, ALLC, ROR1, MME, ELOVL4, VDAC3, PTS, SLC7A3, ACP5, HCRT, PDHA2, FGR, NRBP1, KALRN, HLA-DQB1, RET, SNX3, NISCH, ACADS, SUCLG1, C1S, HARS1, AHCY,
DRD2, MTMR3, MAST1, SCGB1A1, HK3, PPP1R2, SLC6A8, PRKDC, ROCK1, GLRA1, PKIB, CDKN2A, SPHK1, RNGTT, PLIN3, EARS2, SCN10A, RIPK1, GLA, DRD3, NDUFS6, PRKCG, PIP4K2C, IP6K3, LRP1,
MTAP, SLC32A1, TRPM7, MGST2, DGKI, SLC16A3, TTBK1, TRIB3, BGLAP, CAMKV, DUSP7, HMOX2, TIE1, MAGI2, CP, CHUK, SCNN1D, NMT2, MAOB, UGDH, ACP3, P4HA1, AK4, FN3K, IRAK2,
NRIP1, CHRNA7, HTR2B, PPTC7, BMPR2, EPHA4, MVK, PTPN4, PRKCD, SLC25A20, SDSL, SLC36A1, PSKH2, NDUFA6, HK1, GRIK5, PRSS3, PUDP, CFTR, SLC25A10, BBOX1, GLUD1, MTHFD2, TLK2, TSPO,
ABCC8, PTPN3, IKBKB, PPP1R7, TSSK1B, MAP3K5, ERN2, PPP1R11, PIP5KL1, CAMK1, PPFIA2, F3, RPS6KA2, LIPT1, MINPP1, GABRG1, PPM1A, ARPC1B, KCNN1, TRIM33, BHMT2, NDUFV2, PKDCC, GLRX, CDK2,
DUSP13B, PRSS8, ADCK2, HMGCR, AAK1, CD1D, DGKH, TGFBR2, HRH4, ENOPH1, NEK8, PCSK2, NDUFV1, SCTR, FOLR3, OGFOD1, CMAS, SLC25A6, TLL2, ARF1, PGAM2, GAD2, PRODH, PADI6, ADH5,
WNK3, EPHA8, ULK4, GRIN2D, COQ8A, MAP3K13, SLC6A1, DYRK1B, NTRK2, HLCS, GSK3B, MAPK15, GPX8, UGT1A9, S100P, FECH, WEE1, TACR1, PTPN1, AKAP10, APOH, CDC7, HACD2, COMP, GFUS,
TRRAP

Screen: Increased/decreased protein binding in Calu-3, SARS-CoV-2 Spike-RBD 10.0 nM
A focused CRISPRi screen targeting  the druggable genome (2,300 genes) was performed to identify factors controlling SARS-CoV-2 Spike-RBD binding to human cells.  Genes were knocked down by CRISPRi and those that decreased (negative score) or increased (positive score) Spike-RBD binding were identified, including ACE2 and regulators of ACE2.
Cells: Calu-3 (Lung Adenocarcinoma Cell Line)
Setup: SARS-CoV-2 Spike-RBD exposure, SARS-CoV-2 Spike-RBD 10.0 nM
Phenotype: protein binding
